CRCGN008_HEPG2_24H:D14
Homo sapiens, Harmonizome dataset Carcinogenome Chemical Perturbation Carcinogenicity Signatures

o-nitrosotoluene 20.4 um perturbation at 24 h in HEPG2 (Carcinogenome)

Set type: small molecule perturbation
Association: gene-small molecule perturbation associations by differential expression of gene following small molecule perturbation
Measurement: gene expression by L1000 assay

Increased expression (31):
VGLL4, PIH1D1, ARL4C, NMU, MOK, MYLK, GSTZ1, CBR3, PIP4K2B, TBPL1, CHN1, IKBKE, PSMB3, CRTAP, KIF5C, TIAM1, ECD, CWC25, KLHL9, POLR2K, TXNL4B, NAE1, RFNG, DNAJA2, UFD1,
PCGF2, IRF2BP1, UGDH, TCF20, FASTK, HMG20A

Decreased expression (25):
- CCNB2 (cyclin B2)
- DNM1L (dynamin 1L)
- TIMM9 (translocase of inner mitochondrial membrane 9)
- PCNA (proliferating cell nuclear antigen)
- CNDP2 (carnosine dipeptidase 2)
- NUP85 (nucleoporin 85)
- ZNF586 (zinc finger protein 586)
- NRIP1 (nuclear receptor interacting protein 1)
- MAPK13 (mitogen-activated protein kinase 13)
- HEATR1 (HEAT repeat containing 1)
- GNAS (GNAS complex locus)
- TES (testin LIM domain protein)
- ST6GALNAC2 (ST6 N-acetylgalactosaminide alpha-2,6-sialyltransferase 2)
- ACOX1 (acyl-CoA oxidase 1)
- HSD17B1 (hydroxysteroid 17-beta dehydrogenase 1)
- ATF5 (activating transcription factor 5)
- MRPL58 (mitochondrial ribosomal protein L58)
- CDK3 (cyclin dependent kinase 3)
- MAP2K1 (mitogen-activated protein kinase kinase 1)
- FAU (FAU ubiquitin like and ribosomal protein S30 fusion)
- ZNF671 (zinc finger protein 671)
- SLC7A9 (solute carrier family 7 member 9)
- PLCL1 (phospholipase C like 1 (inactive))
- PLBD1 (phospholipase B domain containing 1)
- PCK2 (phosphoenolpyruvate carboxykinase 2, mitochondrial)
